COPRS
Homo sapiens, CM4AI KOLF21J CRISPRi Gene Perturbation Atlas, Harmonizome

Up-regulated genes (237):
CCDC184, TMPRSS12, C1QTNF9, CNTN6, DNAJB13, MARCOL, TGM7, PCNX2, SPDYE11, LSMEM1, IP6K3, CLEC18A, VOPP1, UTS2, TIMM13, KLK3, CFAP99, TFF2, COX5B, CACNA1S, CHCHD7, OR2J2, CLCA2, VN1R2, KLHL3,
MYH7, MPIG6B, SLC17A1, CXorf58, PCDHGC5, SNX22, SLC16A2, C20orf202, SPMIP11, CMAS, CDKN2A, MORC4, B4GALNT1, WDR75, TLR6, CIB2, LRRC15, OR2D2, ADAM29, KCNC2, DLK2, DPM3, LILRB3, GML, IRGM,
TARP, TOPAZ1, GATA4, ITIH2, NICN1, LMTK2, STK32A, PSMC3IP, NELFB, ZDHHC7, BATF, TNFRSF13B, ZNF436, C3orf80, EPHX4, PSMC6, ARC, C2CD4A, BIRC7, ACAD9, HORMAD2, GSTA2, TG, TGM5, OSBPL6,
PTGDR, POU3F3, NDUFB4, CFC1, LOC124901449, ZNF525, F8A1, C6orf58, MGAM, HAUS3, RAD21L1, TNFSF14, SIGLEC15, KLHL41, PITX3, CCN6, LTC4S, IRX5, NEUROG1, DUSP4, SULT6B1, SYCP2, GSTT4, OR2AT4, MYOM2,
ADAM18, KLK15, DYTN, GINS4, KY, MEIS3, CHI3L2, BPIFB1, KBTBD7, THTPA, PRPH, CCDC61, MYBPHL, ADH1B, IRAK4, PDXDC1, S100A1, DCAF10, AVPR1A, PROZ, GOLGA8J, BPIFC, LRTM3, QRFP, RASAL3,
NGLY1, LMOD2, USP17L2, CDRT15L2, BNC1, DHH, F2RL3, SECTM1, B3GALT2, DNTT, APOL5, HES2, FAM81B, CCDC88A, DNAJC10, RHAG, HLA-DQB2, GFAP, SETD7, FCN1, ZP1, SYCP1, HAP1, COL6A5, CLEC20A,
TDRD9, ASB15, CLDN16, RNASE13, MSX2, OTUD6A, AKAP14, TCP11, SLC4A9, VGLL2, DYNAP, PPEF2, RORC, TRARG1, TEX52, TADA2A, GP1BB, FMNL1, SPTBN5, PCDHGA12, LY6H, PHACTR3, GCNT3, CD68, PHB2,
RUNDC3A, SPI1, FGF5, LRRC43, GNRH2, CPLX3, ATXN7L3B, ECE2, IQSEC3, ADGRE1, MPO, HNRNPAB, RAD9B, HELQ, SLC5A1, CSF3, KCNS3, TESPA1, ZMAT4, DISP2, SLC23A2, ZGLP1, REELD1, XCL1, CAPG,
TGM3, SLC28A1, CCR3, LBX2, FAM110D, NLRP9, CPSF4L, SMAD1, MIP, KIFBP, SPRR2B, TCAF2, ANGPTL5, OR2T8, WT1, ATP4B, CEMP1, OCSTAMP, XCR1, PODN, SLC25A25, SMYD5, SLC24A5, RD3, USP18,
IL36R, IFIT2, HTR1B, SMIM28, PCDHGB7, RBP7, ZNF775, IL1B, DLGAP3, ABCG8, ATP6V0D2, PRG2
